Gene set: CPC017 SKB 24H-mead ethanolamide-10.0
Species: Homo sapiens
Database: Enrichr library LINCS L1000 Chem Pert
Set type: genes differentially expressed after treatment with a drug or compound
Resource: https://clue.io/

Up-regulated or higher (85):
- SLC30A10 (solute carrier family 30 member 10)
- SOX11 (SRY-box transcription factor 11)
- CA14 (carbonic anhydrase 14)
- CD200 (CD200 molecule)
- MTMR8 (myotubularin related protein 8)
- ERG28 (ergosterol biosynthesis 28 homolog)
- CLN8 (CLN8 transmembrane ER and ERGIC protein)
- TAOK1 (TAO kinase 1)
- PLS3 (plastin 3)
- POLR3F (RNA polymerase III subunit F)
- ECEL1 (endothelin converting enzyme like 1)
- SPPL2B (signal peptide peptidase like 2B)
- RREB1 (ras responsive element binding protein 1)
- OPRM1 (opioid receptor mu 1)
- PLXDC1 (plexin domain containing 1)
- NRXN2 (neurexin 2)
- SRPK3 (SRSF protein kinase 3)
- CEP72 (centrosomal protein 72)
- PLXNA1 (plexin A1)
- SLC26A1 (solute carrier family 26 member 1)
- BCAR3 (BCAR3 adaptor protein, NSP family member)
- RC3H2 (ring finger and CCCH-type domains 2)
- ZNF821 (zinc finger protein 821)
- SRC (SRC proto-oncogene, non-receptor tyrosine kinase)
- RIMS2 (regulating synaptic membrane exocytosis 2)
- RPA1 (replication protein A1)
- ATXN2L (ataxin 2 like)
- PRPF18 (pre-mRNA processing factor 18)
- SLC38A7 (solute carrier family 38 member 7)
- PYCR3 (pyrroline-5-carboxylate reductase 3)
- BEX4 (brain expressed X-linked 4)
- POP5 (POP5 ribonuclease P/MRP subunit)
- TMT1A (thiol methyltransferase 1A)
- SOD2 (superoxide dismutase 2)
- SLC38A6 (solute carrier family 38 member 6)
- NPEPL1 (aminopeptidase like 1)
- ATP8B2 (ATPase phospholipid transporting 8B2)
- PODXL (podocalyxin like)
- INHBE (inhibin subunit beta E)
- SIKE1 (suppressor of IKBKE 1)
- REEP4 (receptor accessory protein 4)
- RPL18 (ribosomal protein L18)
- ITIH3 (inter-alpha-trypsin inhibitor heavy chain 3)
- RNASEH2A (ribonuclease H2 subunit A)
- RFPL2 (ret finger protein like 2)
- DDX60 (DExD/H-box helicase 60)
- SLC29A1 (solute carrier family 29 member 1 (Augustine blood group))
- SPINK2 (serine peptidase inhibitor Kazal type 2)
- CDK10 (cyclin dependent kinase 10)
- PODNL1 (podocan like 1)
- ZNF862 (zinc finger protein 862)
- PTPN21 (protein tyrosine phosphatase non-receptor type 21)
- L1CAM (L1 cell adhesion molecule)
- RHOV (ras homolog family member V)
- BCKDHB (branched chain keto acid dehydrogenase E1 subunit beta)
- ERC2 (ELKS/RAB6-interacting/CAST family member 2)
- SLC22A1 (solute carrier family 22 member 1)
- PLP1 (proteolipid protein 1)
- KAT7 (lysine acetyltransferase 7)
- APEH (acylaminoacyl-peptide hydrolase)
- TM4SF1 (transmembrane 4 L six family member 1)
- NQO2 (N-ribosyldihydronicotinamide:quinone dehydrogenase 2)
- ARHGAP28 (Rho GTPase activating protein 28)
- HTR3A (5-hydroxytryptamine receptor 3A)
- PLSCR2 (phospholipid scramblase 2)
- NUCB2 (nucleobindin 2)
- ART3 (ADP-ribosyltransferase 3 (inactive))
- SFN (stratifin)
- IKZF1 (IKAROS family zinc finger 1)
- ZNF83 (zinc finger protein 83)
- SLC3A2 (solute carrier family 3 member 2)
- RGS5 (regulator of G protein signaling 5)
- PRX (periaxin)
- RFX1 (regulatory factor X1)
- ACKR4 (atypical chemokine receptor 4)
- SSTR3 (somatostatin receptor 3)
- PLXNB1 (plexin B1)
- CRTAP (cartilage associated protein)
- CALHM2 (calcium homeostasis modulator family member 2)
- LAMB4 (laminin subunit beta 4)
- SERPINB13 (serpin family B member 13)
- SNAPC3 (small nuclear RNA activating complex polypeptide 3)
- G3BP1 (G3BP stress granule assembly factor 1)
- ALDH1A3 (aldehyde dehydrogenase 1 family member A3)
- GAPDH (glyceraldehyde-3-phosphate dehydrogenase)

Down-regulated or lower (106):
ACACA, ACAN, ACAP1, ADAM17, ADM, AKAP7, ANXA11, APOE, APOOL, ARHGAP15, ARHGAP25, ARHGEF9, ARPC4, ATG3, ATP2A3, B4GALT1, BLVRA, BRD4, CACNB1, CALCB, CAPZB, CASP1, CCDC106, CCDC25, CCL5,
CD6, CDH6, CDHR1, CGREF1, CHD7, CHRNB1, CHRNG, CLOCK, CNOT7, COPS8, CPS1, CPS1-IT1, CSTF2, DDX27, DENR, DHRS2, DLEC1, DOCK6, DSCR4, DUSP22, EHMT1, EPS8, ERLIN1, EXTL1, FAM135A,
FAS, FOS, FSTL3, GGT1, HCG4, HDC, HGF, HHLA1, HMBS, IKBKB, IKBKE, IMPDH1, KNG1, KRT5, KSR1, LGR4, LONRF3, MRPS2, NALF2, NPBWR2, NPHS1, NPHS2, NR0B1, NR0B2, NR2F6,
NR3C1, NUP133, OR10J1, PIN1, PLK1, PMP22, PNLIPRP2, PRB1, PRR16, PSMD4, RARB, RBM15B, RBM6, SSBP2, TCEA2, TESK1, TIMCC, TPD52L2, TRIM13, USP1, WDR83OS, ZNF783, ZNF787, ZNF79, ZNHIT2,
ZNHIT3, ZNHIT6, ZSCAN18, ZSCAN2, ZSCAN5A, ZSWIM1
